Set: GABAergic Interneuron Gene Module PMID19638972
Species: Homo sapiens
Database: Enrichr library HDSigDB Human 2021
Study: PMID:19638972
Set type: gene signatures collected for Huntington's disease research
Resource: https://www.hdinhd.org/

Genes (117):
ABCB10, ACOT1, ACOT2, AGPAT5, AMPD3, AP1S2, ATCAY, BACH2, BHLHE22, C2CD2, CACNG2, CADPS, CBX1, CCDC50, CELF2, CFL2, CHGA, CIT, CREBRF, CSDC2, CTPS2, DAZ1, DAZ2, DAZ3, DAZ4,
DAZL, DBNDD2, DDX20, DHX40, DIRAS1, DNAJC12, DST, DUSP16, E2F5, EIF2AK4, ELOVL6, EPB41L1, EXD2, EXTL2, FAM43A, FBXO3, FKBP4, FLII, FNBP1, FRMD4B, FRMD5, GATAD2A, GHITM, GLG1, GRHL1,
GRP, GSDME, H2AC4, H2AC8, H2AJ, HMGB3, HSDL2, HSPB8, ID4, KANK3, KCMF1, KCTD4, KRT77, LGALS8, LRRC8A, LZTFL1, MAGI1, MEIG1, MID2, MMD2, MROH1, MSI2, NEUROD1, NHSL1, NOL3,
NRIP3, PAFAH1B1, PALMD, PHYHIPL, PITPNC1, PKP2, PMVK, PPP2R1B, PRPS1, PTER, PTPRK, PTPRT, PXK, RAB34, RASGRP1, RCAN2, RCAN3, RO60, SH3BP4, SHD, SIPA1L2, SLC17A6, SLC22A23, SLC26A4, SLC38A1,
SV2A, TAMALIN, TCFL5, THNSL1, TM6SF1, TMED10, TRAIP, TSC22D3, TXNL1, UBFD1, UBXN2A, UQCC3, WDFY3, WNT4, ZNF136, ZNF275, ZNF333
